LJP005 HCC515 24H-PF-477736-3.33
Homo sapiens, Enrichr library LINCS L1000 Chem Pert

Set type: genes differentially expressed after treatment with a drug or compound
Resource: https://clue.io/

Up-regulated or higher (43):
MIR22HG, AARS1, MTSS1, EGR1, RAD9A, CSGALNACT2, KIZ, NEAT1, RELB, IFI6, SLC7A11, CARS1, PMAIP1, CEBPG, ADRB2, CDK12, CPVL, DDIT3, BMP7, PAN2, GADD45A, ARHGEF2, PYCR1, PSAT1, TESC,
CHAC1, ASNS, PCK2, CXCL2, IFRD1, ATF3, S100P, WDR45, ATF4, EGR2, TXNIP, KCNJ16, HSPBAP1, TSC22D3, SNHG32, OGT, HOXC6, EZH2

Down-regulated or lower (56):
A2M, ALDH1A1, ALDH1A2, ANPEP, APOA2, ARL4C, CADM1, CCL2, CCNA2, CHMP6, CRIM1, CRYBG1, DPYSL2, EFEMP1, EPB41L2, FGFR3, FKBP1B, GJA1, GNPTAB, GPRC5A, H4C3, HLA-DPA1, HLA-DPB1, HLA-DQA1, HLA-DQB1,
HPRT1, HSPA8, IDO1, IGFBP3, IMPA2, IQGAP1, ITM2A, LOXL2, LYZ, MAP7, MCM6, MDFIC, MEIS2, MN1, MRTFB, MT1M, OPN3, PLBD1, PLOD2, PPL, PPP1R3C, RAB27A, RARRES2, SDC2, SEMA3C,
SLC37A4, SPON1, TGM2, TMEM97, TNS3, TSPAN13
